Organism: Rattus norvegicus
Source: Enrichr library DrugMatrix
Set type: genes differentially expressed in rat or human cells and tissues after a compound
Resource: https://ntp.niehs.nih.gov/drugmatrix/

Up-regulated or higher (288):
Abhd14b, Abhd8, Abi1, Abtb2, Acadm, Acadvl, Acsl3, Acsl4, Acsm2, Adora3, Agxt2, Akap4, Akr1b1, Aldh3a2, Alpk3, Amacr, Anapc2, Ankrd13c, Anxa1, Apoa1, Araf, Asic3, Atp6ap2, Atp6v0b, Baat,
Banf1, Baz1b, Bet1, Bkgd, Bpnt1, Bsg, Bzw1, C1h11orf58, C1h11orf98, C5h1orf210, C9h2orf69, Capn15, Cd99l2, Cdc50a, Cela1, Churc1, Cisd1, Cltrn, Cmbl, Cmpk1, Col4a5, Comt, Cops9, Cox14, Cox7a2l,
Cpeb4, Crym, Cstb, Cul3, Cxcl12, Cyb5a, Cyp1a1, Dao, Dapk1, Dcn, Dio1, Dmac1, Dnaja2, Dock8, Dusp2, Eif2b4, Eif2s1, Eif2s2, Eif4a1, Emc2, Emcn, Erlin1, Erp29, Faap24, Farsb,
Flna, Fmc1, Fth1, Fuom, Fxyd2, G0s2, Gadd45gip1, Galnt11, Gatm, Gbe1, Gdi2, Get4, Ghdc, Glod5, Glyatl2, Gnb1, Gnmt, Golga7, Gpha2, Gprc5c, Gpx3, Gpx8, Grhpr, Grpel1, Gsta2,
Gstp1, Hacl1, Hadhb, Hdac6, Herpud1, Hfe, Hnmt, Hoga1, Hpn, Hprt1, Hrg, Hspa5, Hspa8, Hspe1, Iah1, Ibsp, Id3, Inmt, Ints13, Ipo7, Isyna1, Itm2c, Ivd, Ivns1abp, Jade1,
Katnbl1, Kcna2, Kcnt1, Kgd4, Khk, Klc4, Pnp, Kmt2b, Lage3, Ldha, Ldhal1, LOC685548, Lrba, Lrp2, Lrpap1, Luc7l2, Man2c1, Map2k5, Map4k3, Marchf6, Mat2b, Mccc1, Mcee, Mcrip2, Med6,
Mgat3, Mif, Mmp2, Mpc1, Mrpl15, Mrpl16, Mrpl53, Mrps33, Mrps5, Mrps7, Mtarc2, Nae1, Nat8f3, Ndufa5, Ndufb8, Nedd4, Nfe2l2, Nipsnap1, Nptxr, Nr2f6, Pabir1, Papss1, Pbld1, Pcf11, Pcmtd2,
Pdcd6ip, Pef1, Perp, Pfdn1, Pfdn5, Pigu, Pip5k1c, Pitpnm1, Pkd2, Pklr, Pld2, Pmm2, Pnpt1, Pnrc2, Pole4, Polr2g, Ppa1, Ppp1cc, Prdx1, Prpsap2, Prss8, Psma6, Psmb10, Psmb3, Psmb7,
Psmd11, Ptpn7, Rab11a, Rab29, Rab3ip, Rai14, RGD1563521, RGD1564906, Rhoc, Rnf128, Rnls, Rpl39, Rpl6, Rps10, Rps17, Rps20, Rps3a, Rrp7a, S100a4, S100b, Sar1b, Sars1, Scn4a, Scoc, Scp2,
Selenop, Septin4, Serp1, Serpini2, Sert1, Sft2d1, Sh2b1, Shmt2, Slc13a2, Slc22a12, Slc35b3, Slc3a1, Slc6a18, Slco1a1, Slpi, Smad5, Sod1, Spcs3, Spon2, Spp2, Srsf11, Stmp1, Stt3b, Sub1, Suclg1,
Tacr1, Tarbp2, Tbca, Tceal9, Timm13, Timm21, Tmed7, Tmem14c, Tmem205, Tmem222, Tmem223, Tmem256, Tmlhe, Tnf, Tnfsf12, Tns1, Tpd52l2, Trappc6a, Trir, Tspan3, Tuba1b, Txn1, Txndc15, Uba2, Ube2b,
Ube2v2, UGT1A6, Uqcc2, Usp2, Vdr, Vps29, Vps51, Wdr45, Wfdc2, Yipf1, Yipf5, Yrdc, Zfp746

Down-regulated or lower (312):
Wsb2, Adh1c, Park7, Cops6, Lgals8, Lamp1, Sephs2, Sumo3, Vdac3, Guk1, Cdc42, Pdcd6, Acyp1, Fam120a, Folr1, Aadat, Acat1, Podxl, Tgm2, Tmed9, Tpcn1, Swi5, Pacc1, Eef1b2, Sdhb,
Fahd2a, Dgkg, Nme2, Pgcka1, Rfk, Sdf4, Dcxr, Tmed10, Pccb, Eif5b-ps1, Pgam1, Arpin, Cdh1, Smpd1, Commd8, Pkp2, C17h6orf62-ps1, Esd, Mpst, Calb1, Tmem167b, Zc3h15-ps3, Ip6k1, Eci3, Sdhd,
Mesd, Ptpn11, Ctsh, Snw1, RGD1561181, Itgb1, PTHR1, Smndc1, Slc4a4, Klk1b3, Hnrnpm, Snrpb, Clta, Trak1, Abi3bp, Ces1c, Glul, Irak1, Prdx2, Sgta, Eef2, Vdac2, Apoe, Slc25a30, Pttg1ip,
Cx3cl1, LOC120102456, Mrpl28, Sypl1, Glb1, Sparc, Akr7a3, Tst, Uqcrh, Slc29a3, Rnf130, Fmo1, Palm2akap2, Cox7b, Cotl1, Cops2, Tsc22d4, Slc6a8, Coprs, Atp5mc3, Bag3, Aldh6a1, RT1-DMb, Ak3, Agtrap,
Rab11fip3, Rps19, Atp5f1c, Mmp14, Akt1, Fbp1, Vrk3, Ezr, Akr1a1, Plpp3, Emc3, Ndrg1, Alas2, Copz1, Txnip, Crtap, Rpl29, Nop53, Tubb4b, Mpp1, Prodh2, Myh9, Camk2n1, Cr1l, Psmd2,
Secisbp2l, Sult1c2a, Wdr83os, Psmc1, Espn, Hexa, Rpl32, Stard7, Atp2b1, Napa, Etfb, Hao2, Ppp2r1b, Anp32a, Rack1, Mrps35, Mrpl27, Rpl10a, Gclc, Atp5po, Ybx1, Pkig, Apcs, Ethe1, Gpn1,
Plac8, Slc25a4, Galm, Coa5, Idh3g, Hmgn1, Stmn1, Tcp1, Mrpl41, Ehd1, Wbp1l, Msrb1, Arl8b, Pgk1, Prelid1, Atp5f1a, Acy1, Tmem150a, Nfib, Taldo1, C7h8orf82, Nudt4, Bckdhb, Cnn3, Prxl2b,
Nit1, Ndufb7, Ap2m1, Hsbp1, Epcam, Ggh, Abhd17c, Ndufa3, Trim28, Apoo, Igfbp5, Acp5, Bud31, Pah, LOC690109, Ctsl, Kmo, C13h1orf115, Phpt1, Slc25a3, Haao, Psph, Cwc27, Cbs, Rap1gap,
Ppfibp1, Atp5mc1, Uap1l1, Col6a3, Rnf10, Hsd11b2, Pxmp2, Selenof, Rps11, Crat, Defb1, Trim35, Acaa1b, Rab17, Acox1, Rtl8a, Thada, Bach1, Cryz, Calm3, Rbm8a, Mgst1, Ninj1, Rpsa, Id2,
Plpbp, Wdfy1, Kiaa1191, Slc7a7, Pcbp1, Tmem183a, Sdcbp, Rnaset2, Wbp2, Cd74, Spp1, Tgoln2, Wdr1, Tpt1, Bex3, Phb2, G6pc1, Zfp36l1, Gstt3, Mrfap1, Odc1, Kank1, Pdia3, Mxd4, Pyroxd2,
Eef1g, Rbp1, Rbbp7, Fads1, Gabarap, Rhcg, Dpys, Hnrnpk, Rida, Pts, Dstn, Tollip, Oxa1l, Ptcd3, S100a16, Son, Ldhb, Sorbs1, Cxxc5, Rbpms2, Vmp1, Prph, Rpl10, Krt7, Vegfa,
Anapc5, Ndufb5, Cox5a, Rab6a, Stat3, Prr13, Egf, Osgin1, Pacsin2, Irf2bpl, Bckdk, Dst, Use1, Acss2, Pck1, Psat1, Adsl, Chchd3, Cd63, Akap17a, Pon2, Mrpl30, Tsc22d1, RT1-Da, Jagn1,
Tm9sf1, Cnpy3, Ndufaf3, Cfl1, Atp5f1d, Rab5if, Fbxw5, Ctbp1, H1f0, Acta2, Nomo1, Ybx3

Gene list: N-Nitrosodiethylamine-1.67 mg/kg in Saline-Rat-Kidney-1d
